Organism: Homo sapiens
Source: Harmonizome dataset CMAP Signatures of Differentially Expressed Genes for Small Molecules
Set type: small molecule perturbation
Association: gene-small molecule associations by differential expression of gene following small molecule perturbation
Measurement: gene expression by microarray

Increased expression (99):
- ACAA2 (acetyl-CoA acyltransferase 2)
- AP1S1 (adaptor related protein complex 1 subunit sigma 1)
- ARC (activity regulated cytoskeleton associated protein)
- B9D2 (B9 domain containing 2)
- BAX (BCL2 associated X, apoptosis regulator)
- BCO1 (beta-carotene oxygenase 1)
- BLNK (B cell linker)
- BTG2 (BTG anti-proliferation factor 2)
- CACNA1I (calcium voltage-gated channel subunit alpha1 I)
- CAMKK2 (calcium/calmodulin dependent protein kinase kinase 2)
- CATSPERZ (catsper channel auxiliary subunit zeta)
- CCDC40 (coiled-coil domain 40 molecular ruler complex subunit)
- CDH10 (cadherin 10)
- CGA (glycoprotein hormones, alpha polypeptide)
- CLIP4 (CAP-Gly domain containing linker protein family member 4)
- CNPY4 (canopy FGF signaling regulator 4)
- CRTC1 (CREB regulated transcription coactivator 1)
- CTSF (cathepsin F)
- CYP1A1 (cytochrome P450 family 1 subfamily A member 1)
- CYP2A6 (cytochrome P450 family 2 subfamily A member 6)
- DGCR8 (DGCR8 microprocessor complex subunit)
- ELOVL2 (ELOVL fatty acid elongase 2)
- FBXL7 (F-box and leucine rich repeat protein 7)
- FCMR (Fc mu receptor)
- FRMD4A (FERM domain containing 4A)
- FURIN (furin, paired basic amino acid cleaving enzyme)
- GAB1 (GRB2 associated binding protein 1)
- GAD2 (glutamate decarboxylase 2)
- GCNT2 (glucosaminyl (N-acetyl) transferase 2 (I blood group))
- GLP1R (glucagon like peptide 1 receptor)
- GM2A (ganglioside GM2 activator)
- GRPR (gastrin releasing peptide receptor)
- HFE (homeostatic iron regulator)
- HNMT (histamine N-methyltransferase)
- HOMER3 (homer scaffold protein 3)
- HOXC4 (homeobox C4)
- HPS1 (HPS1 biogenesis of lysosomal organelles complex 3 subunit 1)
- ITPR2 (inositol 1,4,5-trisphosphate receptor type 2)
- KIF24 (kinesin family member 24)
- KREMEN2 (kringle containing transmembrane protein 2)
- KRT2 (keratin 2)
- LRRC14 (leucine rich repeat containing 14)
- LRRC61 (leucine rich repeat containing 61)
- LRRFIP1 (LRR binding FLII interacting protein 1)
- MAP1S (microtubule associated protein 1S)
- MAP2K5 (mitogen-activated protein kinase kinase 5)
- MAP4 (microtubule associated protein 4)
- MAPK8IP2 (mitogen-activated protein kinase 8 interacting protein 2)
- MAST3 (microtubule associated serine/threonine kinase 3)
- MBTD1 (mbt domain containing 1)
- MFGE8 (milk fat globule EGF and factor V/VIII domain containing)
- MMP17 (matrix metallopeptidase 17)
- MNMIP1 (manchette microtubule inner protein 1)
- MYL10 (myosin light chain 10)
- N4BP1 (NEDD4 binding protein 1)
- NDRG2 (NDRG family member 2)
- NPR1 (natriuretic peptide receptor 1)
- NR4A1 (nuclear receptor subfamily 4 group A member 1)
- OXCT2 (3-oxoacid CoA-transferase 2)
- PARD3 (par-3 family cell polarity regulator)
- PBXIP1 (PBX homeobox interacting protein 1)
- PCDHB1 (protocadherin beta 1)
- PDGFB (platelet derived growth factor subunit B)
- PEG10 (paternally expressed 10)
- PHOX2A (paired like homeobox 2A)
- PIDD1 (p53-induced death domain protein 1)
- PIGO (phosphatidylinositol glycan anchor biosynthesis class O)
- PMS2P2 (PMS1 homolog 2, mismatch repair system component pseudogene 2)
- PPFIA3 (PPFI scaffold protein A3)
- PPP5C (protein phosphatase 5 catalytic subunit)
- RAPGEF5 (Rap guanine nucleotide exchange factor 5)
- RGS20 (regulator of G protein signaling 20)
- RPH3A (rabphilin 3A)
- RPL35A (ribosomal protein L35a)
- SARM1 (sterile alpha and TIR motif containing 1)
- SECTM1 (secreted and transmembrane 1)
- SFI1 (SFI1 centrin binding protein)
- SIM2 (SIM bHLH transcription factor 2)
- SIT1 (signaling threshold regulating transmembrane adaptor 1)
- SLC8B1 (solute carrier family 8 member B1)
- SMAD3 (SMAD family member 3)
- STC1 (stanniocalcin 1)
- STMN1 (stathmin 1)
- STS (steroid sulfatase)
- SUN1 (Sad1 and UNC84 domain containing 1)
- SYT12 (synaptotagmin 12)
- TBL1Y (transducin beta like 1 Y-linked)
- TBX19 (T-box transcription factor 19)
- TBX3 (T-box transcription factor 3)
- TBXA2R (thromboxane A2 receptor)
- TMT1A (thiol methyltransferase 1A)
- TNFRSF10C (TNF receptor superfamily member 10c)
- TP53I11 (tumor protein p53 inducible protein 11)
- UBQLN4 (ubiquilin 4)
- VIPR2 (vasoactive intestinal peptide receptor 2)
- YIF1B (Yip1 interacting factor homolog B, membrane trafficking protein)
- YIPF2 (Yip1 domain family member 2)
- ZER1 (zyg-11 related cell cycle regulator)
- ZNF197 (zinc finger protein 197)

Decreased expression (98):
MTCP1, MAP3K2, KPNA5, SENP7, TLN1, GABRB2, STRN, UAP1L1, NOL12, RPL13P5, SPINK5, ODF2, EVPL, SGTA, PAIP2B, LHX6, LRRC20, XYLT2, SOX3, CWC25, MRNIP, CEACAM4, ANXA2P3, ACTL8, CYP27B1,
B4GALNT1, ZNF747, NIPAL2, KRI1, GAMT, H2AC14, KLK5, SLC22A4, AMPD1, KCNK12, A1CF, NMU, STEAP3, ACVR2B, CFD, RLN1, FHIP2B, CTNNBIP1, USP27X, SLC35F6, SERPINA5, TMUB2, ABHD17B, HYI, SOX9,
GPX2, RNASEL, MICAL3, ZNF34, IDI2-AS1, OSMR, CNPY3, TBC1D19, SMARCD3, B3GNT2, SHARPIN, FSTL3, NDE1, VEZT, ASB7, ARID3B, ACTR8, PC, THBS3, DNAJA4, H1-0, TOP6BL, TBL1XR1, STX1A, CNR2,
PPP6R1, CEP97, FAM76A, TCP10L3, MED15, RAPGEFL1, MBOAT2, GNG4, MICU1, CLDND1, IRF6, IL22, ALDOC, TBC1D12, ZNF204P, MTMR12, GNA13, TRAIP, POLR1F, BATF, ROM1, KYAT1, PCDHA6

Gene list: riboflavin-2760
